Organism: Rattus norvegicus
Source: Enrichr library DrugMatrix
Set type: genes differentially expressed in rat or human cells and tissues after a compound
Resource: https://ntp.niehs.nih.gov/drugmatrix/

Up-regulated or higher (292):
Acaa2 Acsl4 Adam15 Aif1 Akr1a1 Alas2 Alox5ap Anapc5 Ankrd13c Anxa1 Ap1s2 Arap1 Arf4 Arhgap45 Arhgdib Arhgef3 Arl2bp Arrb2 Atg12 Atp5f1a Atp5mc3 Atp6ap2 Atp6v0b Atp6v1a B3GNT1
Babam2 Bola1 Bpgm Bri3 Brk1 C1qa C1qb C1qbp C1qc C2 Ca3 Calm2 Capg Ccl6 Cd14 Cd37 Cd44 Cd63 Cd74 Cdc42 Cdc50a Cdh1 Ceacam1 Cebpd Cert1
Cfl1 Cggbp1 Chchd3 Chmp5 Chst12 Churc1 Clec4a3 Cln6 Clta Cma1 Copb2 Cops4 Cox5a Coxfa4l3 Cpne3 Cr1l Cstb Ctla2a Ctsf Ctss Cxcl12 Dennd5a Dgat2 Diaph1 Dnajc9
Dnase1l3 Dnpep Dstn Dync1i2 Ece1 Ehd1 Eif3h Emc10 Ethe1 Fbxo9 Fcgrt Fcna Fcnb Flna Fmnl1 Fth1 Gbe1 Ggh Git2 Glb1 Glul Gmfg Gpnmb Gpsm3 Gripap1
Grn Gstp1 Gusb Hck HIAT1 Hmgb2 Hmgn1 Hmox1 Hnrnpk Hnrnpm Hopx Hp Id2 Ifngr1 Il16 Irf7 Itgb2 Itm2c Itpa Kdelr2 Klf6 Pnp Lamtor2 Lamtor4 Lcn2
Lcp1 Lcp2 Ldha Ldhal1 Lgals3 Lilrb4 LOC100910973 LOC120101643 Lrg1 Lsm5 Lsp1 Lyl1 Lypla2 Macroh2a1 Map4k2 Mgmt Mgst1 Mkrn1 Mmp9 Mpnd Mrfap1 Mrpl17 Msl1 Msrb1 Mta2
Mtarc2 Myadm Myh9 Ndufa3 Ndufa5 Nfe2 Nkg7 Nme2 Nomo1 Notch1 Notch2 Npc2 Npy Oas1k Ogfrl1 Orai1 Ostf1 Pacc1 Park7 Pcbp1 Pdlim1 Pgam1 Pgk1 Pglyrp1 Phb2
Pik3cd Pkn1 Plbd1 Plbd2 Pnpla2 Ppp1r18 Ppp3ca Prg2 Prr13 Psma5 Psma6 Psmb4 Psmc1 Psme2 Ptpn18 Ptpn6 Rab11a Rab24 Rab5if Ralb Rassf5 Rhcg Rhog Rilpl2 Rnasel
Rnaset2 Rnf10 Rnf130 Rnpep Rpia Rpl10 Rpl23 Rpl35a Rpl6 Rps10 Rps19 Rps20 Rps6 Rps8 Rsad2 RT1-Da RT1-DMb Rtl8a S100a4 Sdcbp Sdf4 Sec11a Selenof Selenoh Selenow
Septin1 Septin9 Serbp1 Sf3b2 Sh3bgrl3 Shisa5 Skap2 Slc27a2 Slc40a1 Smap2 Smpd1 Snrpb Snrpel1 Snx2 Snx5 Sod1 Son Spcs3 Spop Spp1 Srgn Ssr2 Stat3 Stk10 Stk38
Stmn1 Strip1 Stt3b Sumo3 Sypl1 Tagln2 Taldo1 Tgoln2 Tln1 Tmed7 Tmed9 Tmem134 Tmem167b Tmem50a Tnfsf13 Tomm22 Tor1aip1 Tpt1 Trappc13 Triobp Tsc22d4 Txn1 Txnip Tyrobp Uba2
Ube2b Ube2j2 Ubl3 Unc93b1 Uqcrh Vdac2 Vim Vsir Wbp1l Wbp2 Wdr1 Wdr13 Ybx3 Zfand6 Zfp36l1 Zfp36l2 Zfp418

Down-regulated or lower (308):
Abcb10, Abcb6, Abhd14b, Abtb2, Acyp1, Adam10, Adora1, Adora3, Adprs, Adra1b, Adra1d, Adra2b, Akap4, Alad, Alox15, Alpk3, Anapc15, Anapc2, Anp32e, Araf, ARD1, Arf5, Arhgap8, Arid2, Arl4a,
Arl5c, Asic3, Asns, Asxl1, Tat, Atp1a3, Atp1b3, Baat, Bach1, Banf1, Bcas2, Bloc1s2, Brd2, Bsg, Btf3, Btg2, Cabp7, Capn15, Capn9, Cbx5, Ccna2, Ccne1, Ccng1, Ccr5, Cd320,
Cdkn3, Cdr2, Chrna1, Chst10, Chtopl1, Cish, Clcn1, Clybl, Cmtm7, Cndp1, Coa5, Cpeb4, Creg1, Crmp1, Ctbp1, Cxhxorf38, Cxxc5, Cyb561a3, Cyb5a, Cyp1a1, Cyp1b1, Cyp2c22, Dapk1, Dazap1, Ddx1,
Deaf1, Dek, Dhrs1, Dhrs11, Dohh, Dpf1, Dus1l, Dusp14, Dusp2, Dut, Dynll1, Ebf1, Eef1e1, Efnb3, Eif2s1, Eif4e2, Eif5, Emc6, Ewsr1, Exoc3l4, Exosc2, Ezh1, Faap24, Fam89b, Fech,
Fn3k, Folr1, Foxa3, Foxm1, Gadd45a, Gata1, Gatad2b, Gclm, Gfra3, Ghdc, Gldc, Glod5, Gna15, Gorasp1, Grik5, Grm7, Gss, Gsta2, Gtf3c1, Gtpbp2, Gypc, H2az2, Hal, Hdac1, Hemgn,
Hipk1, Hk1, Hmga2, Hnrnpf, Hpn, Hrk, Hspa8, Ibsp, Id3, Ifrd2, Igfbp5, Inhbe, Iqgap3, Isca1, Isca2, Katnbl1, Kcna2, Kcnn4, Kel, Khk, Kifc1, Kmt2b, Lage3, Lig1, Lig4,
Limd2, LOC100912041, LOC366772, LOC685548, Lrba, Ltb4r, Lyz2, Mag, Map2k5, Mbd3, Mcpt1, Mecp2, Med1, Mgat1, Mgat3, Mki67, Mmgt2, Mmp14, Mob2, Mov10, Mpst, Mrps5, Musk, Mxd3, Mybl2,
Ncoa3, Neu2, Nipsnap1, Nlgn2, Nptxr, Nrbp1, Nxt1, Odc1, Or7a38e, Orm1, Otud3, P2rx2, P2rx7, Pabir1, Padi3, Pcmtd2, Pcna, Pcsk7, Pcyt1a, Pecr, Pfkl, Pip5k1c, Pkd2, Pkib, Pklr,
Plat, Pld2, Polr2c, Polr2i, Pom121, Popdc2, Ppm1f, Ppp1ca, Ppp1cc, Ppp4r3a, Prc1, Prdx2, Prelid1, Prf1, Prph, Prpsap2, Psmc4, Psmd13, Psmd3, Pth2r, Ptp4a3, Pts, Puf60, Rabl6, Rai14,
Rapsn, Rb1, Rgr, Rhoc, Rmnd5a, Rpl10a, Rpl12, Rpl29, Rpl39, Rps15, Rps17, Rrp7a, S100b, Sars1, Scn4a, Septin5, Serpina3m, Serpini2, Sert1, Setd1a, Shmt2, Slc14a1, Slc16a1, Slc25a21, Slc4a1,
Slc6a11, Slc6a18, Slc7a7, Slk, Slpi, Smad5, Smco4, Smox, Sms, Snw1, Sparc, Spc24, Spon2, Srd5a3, Srrm2, Srsf5, Stmp1, Stx1b, Suox, Supt16h, Tcp11l2, Tfrc, Thpol1, Tmcc2, Tmem14c,
Tmem86a, Tmpo, Tnf, Tnfsf12, Top1, Tp53, Tpm4, Tprg1l, Tpsb2, Trak2, Trim28, Trir, Tuba1b, Tubb4b, Tubb5, Ubl4a, Ubqln1, Ubqln4, Ucp2, Urah, Urod, Usp2, Usp7, Vamp2, Vipr1,
Vom2r40, Vps51, Xpo7, Ypel3, Ypel4, Ywhag, Zfp787, Zranb3

Gene list: Cisplatin-2 mg/kg in Saline-Rat-Bone marrow-5d
